Organism: Homo sapiens
Source: Enrichr library Sciplex Drug Perturbation Signatures 2025
Set type: genes differentially expressed after treatment with a drug or compound
Resource: https://jaspar.elixir.no/

Up-regulated or higher (499):
HBZ, TTC28, CAPZA2, PPP6R3, RNF138, E2F3, PRR14L, NME7, RBBP8, USP15, ADAMTS14, TCF12, LYN, CAPZA1, ZNF431, FBXL20, GOLM2, TOP3B, EPC1, ATG10, DLGAP4, TMEM165, NEMF, MARCHF8, BUB1,
FRS2, SLC25A37, MLLT10, MACROD1, SDHAF3, SERPINH1, NPAT, TMEM87B, EPRS1, BCL2L13, NFATC2, OFD1, HCFC1, RERE, ZDHHC14, TMEM131, SCLT1, CMC4, SAP130, RTN3, FXN, MPZ, SNX29, WDR62, CDH12,
TAX1BP1, PIK3CB, DCAF7, SLC22A23, JARID2, POM121, ZNF292, RBM39, RBL1, BMP2K, BRIP1, PRPSAP2, RIOK3, SLC11A2, DOP1A, PROC, UQCRC2, ZNF800, HBA2, BRD10, GTF2I, NIPBL, HIBCH, LDB2, FGD6,
CSDE1, FAM13A, ELP3, DCAF1, KDM7A, AGPAT1, AGO2, NRF1, ASXL2, CALN1, ABCF1, RPRD2, QTMAN, RPS8, CEP85L, ABCC4, MFGE8, SNX9, MBNL2, NEDD4L, TNRC6B, DDX42, RAB8B, MINK1, PHF12,
NBEAL1, ADAMTS3, RNF11, TRIT1, FANCL, NRDC, LYRM4, GABRE, NOP58, PARD3, SLCO2B1, ESYT2, PIP4K2A, ORC5, MAP3K20, ANAPC16, MLXIP, CLIC4, ARHGAP35, DECR1, BTBD1, CBFB, CHCHD3, USP14, RPL15,
OS9, TNIK, PARP1, HLCS, CDR2, FYCO1, FAM89A, COPB2, FRYL, PATL1, XKR3, ILRUN, UBE2O, RNF24, RNF216, RASA2, DYNC1LI1, SF3A2, EXOC3L2, WDR33, CR1L, SREBF2, PDZD8, HIPK2, KATNIP,
STT3B, SUGP2, RAB31, SLC44A5, KDM6A, ELAVL1, ACTR3, ERP44, HADHA, SFXN1, NCAPG2, MYO9B, CD2AP, YIF1B, REV3L, KIF20B, IST1, MARCHF3, DCLRE1C, ITPR1, FMNL3, EIF3H, LDHA, SPATS2, SPPL3,
NADK, MRPS21, PDE7A, SOS2, TAOK3, ARID1B, AHDC1, VWDE, ZEB2, U2SURP, LARP1B, TFDP2, KCMF1, MUSK, KDELR1, IL12RB2, CLNS1A, MAP3K5, ZNF367, DPP8, PHKA2, CEP350, GBA2, SLC25A21, MITF,
ATP11B, EHBP1L1, RICTOR, MARCHF7, MEF2C, PICALM, ADH5, PSMD5, BTG3, PRKAR2A, HDAC1, CD58, VAPB, UTRN, IGF2BP1, ANKIB1, UBXN2A, KIAA1958, ASCC3, DNA2, ANK1, ERCC6L2, KEL, MDK, HBG2,
RB1, SPPL2A, CCDC85B, RFX3, NFATC2IP, ACACA, CDC27, RETREG3, ARIH1, CHD6, GDI2, NFIA, EXOSC10, DICER1, ANKRD17, UBR5, GGT7, MTX2, ZNF280D, CNST, RPL4, MDM4, ZNF398, PRELID2, TPGS2,
GNS, HIC2, PPP1CC, ABO, NAV1, PDE4A, BAZ1B, NSD2, NLRP1, COX8A, STAT2, CATSPERB, COMMD1, PDSS2, WDR44, ARHGEF12, INTS7, CCT3, PPP2R5C, ADAR, ANAPC7, ZCCHC7, EYA3, TFR2, NFATC3,
GSE1, SRSF4, ARID3A, MAP3K8, AGAP1, GBE1, DAZAP1, SETD2, AHI1, GPCPD1, LIN28B, AMMECR1, GDNF, LRPPRC, USP48, DNM2, PLEKHA2, CMC1, SH3GL1, EP400, NUP155, ANKRD27, DYNC2I1, ORAI2, MFSD2B,
HDAC7, GATAD2B, ZNF638, BCORL1, GALK2, CARHSP1, PLCL1, WDR59, ZFAND6, ZBTB35, AGPAT3, TOP6BL, KDM5B, VOPP1, ERBIN, TBCE, ACER3, VCL, MYH9, WDR45, PLA2G12A, ST3GAL2, BRINP3, LEMD2, ZNF789,
PPIL2, SMAD3, CD44, RUSC2, SCMH1, BUD23, HIVEP1, ZFPM2, ATXN2, GABRG3, EIF2S2, AGAP3, WDR20, MTMR14, CENPP, STAT5B, SIMC1, MED12, CYRIB, BAZ2A, MTHFR, IGSF1, MACO1, ADGRB3, TNRC6A,
MAP3K1, ZNF440, ELOVL6, ARL8B, PUM1, SCD, TSPAN5, FKBP5, RESF1, ZNF609, RERG, RPS6KA3, IGF2BP3, APOC1, RIPOR3, OXCT1, APTX, SRSF10, LAMP2, MYO3B, CARNMT1, TNPO3, TPST2, GYPE, PRMT2,
NR6A1, TBL1X, SYNGAP1, LRBA, PPP1R12B, NETO2, KAT6A, EZH2, SNRNP70, ABHD18, STAT3, PIP5K1B, ADGRL1, RBM26, CMPK1, CDC42BPA, DPY19L3, TANGO2, CDC25C, TRAK2, STX8, GMNN, NOSTRIN, DENND4A, SLC1A5,
MAPKAPK2, PIGU, WASHC5, CNOT4, TMEM41B, VAMP2, SSH2, SSBP3, TNFRSF1B, GPATCH8, TMEM135, CYSTM1, SPIRE1, DDX52, TBXAS1, KMT2A, CPEB1, CD55, PDE3B, CDC45, SRRT, CRK, SREBF1, ST8SIA6, PIK3C2A,
WNT5B, PRPF4, GPBP1L1, SLC25A13, INPP5B, RHAG, SIK3, KIF2C, JUP, RAB3GAP1, ZWILCH, INVS, MZT2A, FHIT, VPS13D, BCAS3, PGPEP1, AKAP12, USP54, ERV3-1, COP1, ADSS2, RPS11, SNAP23, FAM222B,
GPC5, ECI1, MTHFD1L, CRKL, GPD2, CENPF, CYTH1, RAVER2, STK38, THOC2, PPFIA1, MYO19, POU6F2, ACSM3, PEAK1, MYO1D, NBAS, ARHGAP12, NUDT3, DCAF6, IREB2, CEP170, TRMT61B, MAN1A1, UBR3,
RPLP0, DYRK1A, CORO2A, SCAP, KHDC4, CPQ, MTDH, TRPM7, RRP36, ATP5MC3, ATP5MK, TTC1, RREB1, RSRC1, LMO2, EP300, RPS6KC1, TLK1, ARHGAP24, ADAM17, MFSD12, CRADD, MFSD11, ITCH

Down-regulated or lower (500):
HNRNPC, SAMD4B, COG5, PPP2R2D, MOB1B, ETFA, NDC1, HIPK3, CAP1, SHCBP1, TBC1D23, DHX9, BCAT1, SARS2, MED13L, CCDC57, NUP160, ABHD3, USP32, GMDS, NLK, PRDX1, DENND5B, SUPT6H, TRAK1,
SPTBN1, CBX5, ACBD3, SEH1L, PSMD14, EEF1D, CREB5, GGA2, GATAD2A, GNAQ, PHACTR4, RBM10, TGOLN2, GLS2, RPL27A, SMYD3, JMJD1C, ITFG2, HUWE1, EXT1, MEIS2, CASK, KIF13A, HMGCR, FLNA,
LYPLA1, ARHGEF3, DBT, PABPC1, PTPN1, SPIDR, PPP4R2, AAK1, ACBD6, ATP2A2, RHOH, DPP9, PPA1, PKN2, GLUL, AKAP9, SLTM, LINS1, DNAJC1, PLEC, SMCHD1, CSPP1, MCPH1, CCDC88A, KDM4B,
DOCK2, SLC2A3, MICAL3, ZC3H3, HIP1, FAM120B, DLG1, TOMM20, GCLM, H3-3B, RPS12, BAZ2B, UBL4A, EXOC6B, UVRAG, SLC7A11, HPCAL1, CNTRL, IQCB1, RHOBTB3, CHD4, P4HB, ANXA2, SCAMP3, PPP2R5A,
XPR1, DEAF1, UBE2L3, FBXW7, PEX14, NPC1, FOXP1, DNMT3B, PDS5A, FAM168A, CHCHD6, PNISR, BCL2L1, ASH1L, WASF2, CHML, RHOT1, PTMA, TPM3, AOPEP, RINT1, EMC3, TNKS2, PRKCB, FBXO11,
PBK, TBC1D4, DNASE1, CLN6, SEPTIN9, HM13, SS18, PRRC2B, KARS1, SNX8, RAB11FIP1, WDR75, PLEKHA5, CBR4, MCF2L2, PPIP5K2, CEP192, TGFBR1, ZBTB20, LEPROT, MDH2, TLN1, ELP2, CMIP, RAPGEF2,
FLNB, PAFAH1B1, EIF4G1, ATF7IP, PDIA6, POLR1B, PTGES3, HMGN1, CNTNAP2, ARGLU1, ARID4B, RPS18, RAD18, SQLE, MSMO1, KDM5A, DCHS2, NSD1, SMIM44, KIF21A, PUS7, MAPK14, SLC16A1, CPED1, ZNF280B,
SH2B3, ILF2, UBR4, PDE4D, GAPDH, SEC31A, SMC4, SEC24A, CDK19, ARF1, SERBP1, WASL, CALR, SNX25, SRBD1, UGGT2, DMD, UBE2G1, ADD3, TMEM209, AGPS, GEMIN5, STK26, UTP20, NPEPPS,
MTPN, TPR, GART, LARP4B, AKAP11, UBE2J2, MYO18B, ZNF248, GNB1, EEFSEC, SUMF1, ALG13, USP34, SRFBP1, MAP1B, EEF2, SLC38A1, UBE3A, SRRM2, YARS1, ORC3, BIRC6, ASPM, NARS1, NR3C1,
YES1, CELF1, ACAP2, RNF130, GABPB1, MLLT6, G3BP2, TBC1D20, BRAF, TOR1AIP2, TET1, CTPS1, TRIM24, MTG2, PSMA1, LUZP1, APLP2, MAZ, SLC39A11, ENO1, TYW1, ATP5MG, UBAP2, TM7SF3, UBE2D2,
KIF11, ROCK1, HNRNPR, AK4, ENPP3, PRKAA1, SND1, COPA, NR2F2, GNPTAB, CLTA, CARS1, ZNF611, GATD1, NAP1L4, SPRED1, CTNNB1, MAN1A2, TTC7B, ATAD5, UBN1, RPSA, HNRNPU, PHGDH, RPS7,
SMG7, PHF14, MED27, VARS1, PTPN12, TPP2, FAM168B, CBL, QKI, MAPK8, UBE2R2, KRT8, AKAP8L, HP1BP3, YWHAZ, EVI5, JPT1, MSI2, ALDH1A2, RAPGEF1, DNAJC2, IGF1R, TASP1, HDLBP, CXXC5,
SEMA3A, PRKDC, LRP12, AHNAK, TUT7, CENPC, ECE1, ICA1, MAP4, PDCD6IP, CBFA2T2, TASOR2, TGFB1, SERP1, NUDC, TGFBR3, XRCC2, HSP90AB1, ZNF83, VPS13B, PLEKHM2, SP3, LRRFIP1, C1QBP, DGKH,
TTC21B, RBFOX2, PI4KB, ATF6, SAFB2, MTREX, SLC31A1, NOC2L, EVL, NDUFAF2, CDCP1, LIMS1, SHTN1, ZNF644, PRRC2C, REPS1, PRMT5, RTN4, ALG3, NPM1, DNAJC6, PSMD1, HAT1, CALU, STRN3,
GFPT1, MDM2, TRPC4AP, LARS2, RC3H1, MAGT1, MICAL2, ATP11A, CTSL, ICE1, PTGES2, MKLN1, NUCKS1, LAPTM4B, CDKL1, CTSB, FAM171A1, GULP1, TMEM161B, SNX10, TMEM168, PHF20, MAST2, MYB, AHCYL1,
MAP4K4, PHIP, GRB2, ATXN10, RPS3, ADARB1, ANKRD11, GPATCH4, CNKSR3, PHTF2, AMBRA1, XRCC4, PMEPA1, SOS1, RANBP10, TMEM156, TMSB10, PHACTR2, STIP1, KIF2A, RABEPK, MORF4L2, SCN9A, STXBP5, CCDC12,
RPS17, SLC45A4, CA8, VIM, AIG1, RPL7A, ZC3H13, BACH2, FGF13, NMU, SFTPA2, RTF2, TNKS, KIF4A, RPS27, NUP214, RHBDD2, TM9SF2, CLIP1, TCOF1, PPM1F, YWHAB, HEATR1, EIF4G3, SORCS1,
CHD8, RPS5, PLD3, ANGPT1, ZFAND3, TAF3, SLC6A8, KIAA1328, ZNRF3, DCP1A, RPL29, ADGRV1, TAF1, SZRD1, ACTN4, ASPH, FTH1, FUT8, UBP1, SRRM1, ITGB1, SKA2, HSP90B1, NAP1L1, GAN,
KLHDC4, CFAP251, PSME4, USP47, VASP, NUDT5, RAP1A, PKIB, LPIN2, DDHD1, NLN, MED14, HSPH1, NIBAN1, CNOT10, KDELR2, UBE2G2, GPHN, DIAPH1, RPL11, HSPA5, DST, TIMP1, HSP90AA1, SON,
COASY, AK1, IQGAP1, XPO4, TRAPPC9, CSNK2A2, RC3H2, VPS51, MACF1, ANTXR2, ARB2A, IBTK, SEPTIN11, ESYT1, DBN1, FTL, FNDC3B, ANO10, RPS2, LRCH3, GSK3B, SCAI, MINDY3, ATG7, MCM7

Gene set: K562 PHA-680632 100NM 24H
